Gene list: TNFRSF11A
Species: Homo sapiens
Database: Harmonizome dataset CM4AI KOLF21J CRISPRi Gene Perturbation Atlas
Description: tumor necrosis factor receptor superfamily, member 11a, NFKB activator. The protein encoded by this gene is a member of the TNF-receptor superfamily. This receptors can interact with various TRAF family proteins, through which this receptor induces the activation of NF-kappa B and MAPK8/JNK. This receptor and its ligand are important regulators of the interaction between T cells and dendritic cells. This receptor is also an essential mediator for osteoclast and lymph node development. Mutations at this locus have been associated with familial expansile osteolysis, autosomal recessive osteopetrosis, and Paget disease of bone. Alternatively spliced transcript variants have been described for this locus. [provided by RefSeq, Aug 2012] (NCBI Entrez Gene Database, 8792)
Set type: gene perturbation
Association: gene-gene perturbation associations by differential expression of gene A following perturbation of gene B
Measurement: gene expression by RNA-seq

Increased expression (256):
CFAP70 PKD1L1 TM4SF20 NOD2 ZBTB47 SH2D6 GSTM4 KCNJ1 PTH2 PAX7 SYCP3 CACNA1F SULT1A3 HES4 PKP1 DGAT2L6 LRRD1 NECAB2 FGD2 CDH9 ADAMTS5 ACTG2 CD1C BTK ZFP57
GLUD2 PON1 TMTC3 LBP TGFB3 FAM229A B3GNT8 DIO1 ADH6 GALR3 OSBPL7 MYL4 LOC105378220 SLC22A9 CFAP53 NR4A3 SERHL2 KCNE2 SLCO1B1 UBA7 UNC45B SLC5A11 BIRC3 PTGFR ADAMTSL2
SFTPD GSG1 BHLHE40 OR13C3 B3GALT2 HCST CD164L2 BTBD18 ABCC9 LOC107986837 LDB3 SIM1 PDF GTF2IRD2 ANO3 KLB PROC TMEM40 ABCA9 CNTN5 LTV1 BEST1 MGAM GPX4 RAG2
CIMAP2 SPMIP2 CIMIP4 SYT15B LOC124902436 ZNF593OS SERTM2 CCDC197 ALKAL1 RNF227 MYOCOS GNGT2 ARMC12 HIVEP3 ACTL8 ATP13A5 CPED1 SPDYE6 ZNF99 SLC22A14 ANGPT4 NRN1 SRL MAMSTR LAPTM5
FOLR1 ACTL10 RNASE4 PCDHA6 PTH C7 OVOL1 MYOT PLEKHD1 MC1R KCNAB1 CKM BIK IRF7 POMC OAS3 UPK3A OR9Q1 CDHR4 SERINC4 NIPAL4 TMED6 PAGE4 CLASRP CYS1
FAM209A FAM209B DRD3 CRHR1 DGCR6 MXI1 BTNL9 SKAP1 G0S2 NGB PCDHGB2 TTLL10 CST1 RAD51AP2 EFCAB3 EFCAB9 THTPA BTNL8 SHISA8 TEKT5 GRIN3A PENK NCR3 CNGB3 QRFP
ABLIM3 GLIPR1 OTP MEPE GBX1 C10orf105 LIF OTOP2 AGAP2 SLC4A1 CNTN6 PRDM9 KLK8 EPHA10 CHIT1 HLA-DOB ABCB1 MESP1 CEL ITGB7 MXRA5 HLA-DQB1 CPM BTBD19 EIF3CL
CLCNKB PTCRA SLC8A3 LCP2 CYP2J2 RNF222 ANGPTL7 QSER1 HHIPL2 PADI1 VPS37D KCNK13 ADAMTS18 APCDD1 CD34 POPDC2 IL17B POLG MYOZ1 GNB3 DNAH8 GPRC5D GHR FUT6 PRSS53
DNAJC28 PRSS50 TMEM187 ZMYND15 DAND5 CMTM1 AZIN2 MFSD6L ACTR3C CSNK2A1 SEMA3B TIMP1 RPP21 ECD EXOC1 F2RL1 LGALSL ADCY9 FUNDC2 THG1L SCN4B RBPJL FANCI ASNS BEND5
TSR1 NOX4 CCDC17 ATP2B1 ERCC2 SYNPR CC2D1A ANKS1A EHBP1 CHAF1B RPA1 SDHD PLRG1 DUSP7 PPP6C KIF18A CDKN3 IPO9 PTPN4 TMEM109 NTMT1 SLC36A4 BCL2L1 LRCH4 RRP36
ZNF789 POLR1A GABRA3 MCTP2 SLC49A4 UNC13B

Decreased expression (124):
COQ6, TNS2, ANXA9, SEMA7A, AHCY, RUNDC3A, HSF5, EHD2, DUSP26, THAP10, BTN3A1, ELF3, HRH3, CASP8, DPYD, C16orf89, MMP21, MCOLN3, CHRNB4, FAM110D, ZNF324, PLA2G10, LIPT2, TWIST2, TMEM184A,
FAM221B, CD101, KIF19, KRTDAP, TADA2B, CDK3, ZC3H12A, EPHA3, CYP3A7, HAPLN1, EEF1A2, SYT10, BATF3, C2orf72, TEDC1, ENO4, CALB1, SCARF1, RIMS3, ENOX1, PLCXD3, C3orf49, SCN11A, CNR1, AQP3,
TM6SF1, MUC12, TMEM170B, FNDC10, EHBP1L1, SERINC1, MYOF, AFAP1L1, HSPA1B, TAB2, TNNT1, CSKMT, PBLD, GRK2, RPL15, TAGLN2, CRELD2, ESPL1, NUDT9, EGFL7, VEGFA, LIMD2, RPL3, POLDIP3, NBPF15,
MYO3B, TTYH2, ANKRD42, VASH1, NSRP1, IL1RAPL1, GTF2H5, GLDC, ELP1, TRIM6, PROSER2, TMEM276, PCDH10, AGAP5, NPIPB11, CPEB4, EHD1, CCDC192, RDH10, EXOC8, WDR81, SSNA1, EIF6, MMP16, DCAF10,
GOLGA7, TNFRSF11A, CDK9, ACAP1, ZNF691, RAP1A, ENOSF1, USF3, EXOSC3, TMEM129, NUP188, EPS8, EFCAB10, CPLX2, EBLN2, GPR135, CCNT1, TMEM120B, STUB1, CIAPIN1, H1-10, ZNF780A, IPMK, TMEM131L
